Set: CRCGN012_HEPG2_24H:N12
Species: Homo sapiens
Database: Harmonizome dataset Carcinogenome Chemical Perturbation Carcinogenicity Signatures
Description: n-nitrosopyrrolidine 1.3 um perturbation at 24 h in HEPG2 (Carcinogenome)
Set type: small molecule perturbation
Association: gene-small molecule perturbation associations by differential expression of gene following small molecule perturbation
Measurement: gene expression by L1000 assay

Increased expression (38):
ABCC5, CLPX, CSK, NUDT9, ATP11B, MAMLD1, PPP1R13B, NR3C1, RRS1, NOTCH1, ST3GAL5, INPP4B, MYLK, BACE2, CXCR4, IKZF1, RPL39L, P4HTM, HERC6, PRR15L, STIMATE, AGL, MLLT11, DYNLT3, KIFBP,
CBR3, RPP38, HEBP1, MAPKAPK5, CHN1, SYNE2, OAZ2, GPER1, CCL2, TCTA, RRAGA, ICE2, MAP7

Decreased expression (34):
- DNM1L (dynamin 1L)
- CASP7 (caspase 7)
- FBXL12 (F-box and leucine rich repeat protein 12)
- PCCB (propionyl-CoA carboxylase subunit beta)
- CCDC86 (coiled-coil domain containing 86)
- VAT1 (vesicle amine transport 1)
- HERPUD1 (homocysteine inducible ER protein with ubiquitin like domain 1)
- UGDH (UDP-glucose 6-dehydrogenase)
- LOC124907782 (dual specificity protein phosphatase 22)
- NUP85 (nucleoporin 85)
- RGS2 (regulator of G protein signaling 2)
- PGAM4 (phosphoglycerate mutase family member 4)
- CD320 (CD320 molecule)
- GDF15 (growth differentiation factor 15)
- FABP5 (fatty acid binding protein 5)
- LDHD (lactate dehydrogenase D)
- RPS4Y1 (ribosomal protein S4 Y-linked 1)
- ADI1 (acireductone dioxygenase 1)
- CHMP4B (charged multivesicular body protein 4B)
- IARS2 (isoleucyl-tRNA synthetase 2, mitochondrial)
- GTPBP8 (GTP binding protein 8)
- TLCD3A (TLC domain containing 3A)
- CDC20 (cell division cycle 20)
- ITGB1BP1 (integrin subunit beta 1 binding protein 1)
- ATP6V1D (ATPase H+ transporting V1 subunit D)
- PKIG (cAMP-dependent protein kinase inhibitor gamma)
- EGF (epidermal growth factor)
- HLA-DMA (major histocompatibility complex, class II, DM alpha)
- PCNA (proliferating cell nuclear antigen)
- MRPS7 (mitochondrial ribosomal protein S7)
- RPS5 (ribosomal protein S5)
- ZW10 (zw10 kinetochore protein)
- TM9SF2 (transmembrane 9 superfamily member 2)
- TWF2 (twinfilin actin binding protein 2)
